Set: IPTKB Hematopoietic stem cell Knockout GSE56613
Species: Mus musculus
Database: Enrichr library RNA-Seq Disease Gene and Drug Signatures from GEO
Study: GSE56613
Set type: genes differentially expressed between conditions of a GEO RNA-seq study
Resource: http://www.ncbi.nlm.nih.gov/geo/

Up-regulated or higher (497):
Lig1, Bin2, Elane, Baz1a, H2az1, Tuba1c, Srrm1, Rpl32, Parp1, Akap13, Hnrnpul2, Papola, Impdh2, C1galt1, Atp5f1a, Cct7, Larp4b, Sfpq, Ubap2, Kpnb1, Mat2a, Jmjd1c, Nars1, Psat1, Rps9,
Supt16, F2r, B4galt1, Actr3, Ca1, Gm42715, Srpk1, Hspa8, Igf1r, Prpf8, Rps2, Hectd1, Eif2s2, Hnrnpdl, Nop58, Smarca4, Rps8, Ssrp1, Vwf, Tagln2, Rpl13a, Slk, Eef1a1, Hmgb3, Snrnp200,
Pak2, Mapre1, Lgals3bp, Hnrnpa2b1, Osbpl8, Clic4, Rnps1, Fli1, Mapk6, Rpl36al, Eif3b, Lgals9, Cct8, Chil3, Nopchap1, Hcfc1, Fbl, Hivep1, Itga2b, Etfb, Plcg2, Pebp1, Fus, Hnrnpa1, Eif5,
Ms4a3, Sla, Smarcc1, Mcm6, Top2b, Gm15500, Myh9, Tpt1, Serpina3g, Nsd1, Pa2g4, Ptbp3, Hnrnpa3, Ranbp2, Mybbp1a, Pbx1, Hnrnpd, Prrc2c, Elf1, Slc7a1, Ybx1, Bclaf1, Nop53, Rps15a, Rpl27a,
Ddx3x, Calm2, Hnrnpu, G3bp1, Gm15427, Nucks1, Naa50, Hspd1, Gvin4, Ehd3, Ddb1, Lcn2, Eif4b, Capzb, Rpsa, Csde1, H2-T23, Kmt2d, Hmgb1, F2rl2, Hmgb2, Galnt1, Ncapd2, Ssr3, Psmb8,
Ik, Itgb3, Anxa1, Nkg7, Atp1b3, Nsun2, Ywhaz, B4galnt1, Srsf3, Dennd4a, Sf1, Eef2, Sdcbp, Rbm25, Coro1a, Csf2rb, Ptma, Pbrm1, Rplp0, Larp1, Rbm3, Baz1b, Slc43a3, AW822252, Tln1,
Slco3a1, Ddx6, Csf2rb2, Eif4a1, Cd47, Chd1, Ubr5, Slc14a1, Psma7, Ssr1, Ewsr1, H2-Q7, P4hb, Mif, Dync1h1, Srsf5, Sipa1l1, Adgrl4, Rnf213, H4c4, Arhgdia, H3f3b, Eif5a, Srgn, Ncor1,
Kif2a, Fam107b, Cdk6, Eif4a3, Rpl29, Sf3b2, Celf2, Cyfip2, Ndrg1, Tcerg1, Vcp, Slc7a5, Ppp1r15b, Eif4g2, Eif3a, Ddx5, Ptpn7, Lrrc59, Hipk1, Sf3b3, Thrap3, Gm8203, Ctsg, Calr, Wnk1,
Cox4i1, Ppm1g, H2-K1, Plac8, Cd74, Bptf, Nup210, Atp2a2, Hsp90ab1, Pf4, Pecam1, Iqgap2, Lars1, Rpl41, Runx3, Pabpc1, GM20721, Ubc, Pdia6, Mcm3, Rps20, Ngp, Dock8, Chpt1, Rpl5,
Hnrnpf, Npm1, Rpl18, Nop56, H3f3a, Ybx3, Odc1, Rpl17, Hsp90aa1, Srsf2, Rpl27, Eif3c, Anp32b, Gmfg, Fyb1, Cpsf2, Fau, Spn, Tacc1, Tuba1b, Hspa9, Rpl8, Tax1bp1, Set, Cited2,
Sf3b1, Myc, Chd4, Cd180, Cltc, Macf1, Mpo, Hdgf, Rps5, Pgk1, Arpc1b, Gpi1, Rps12-ps3, Slc25a5, Sh3bgrl3, Rpn1, S100a8, Srsf1, Stat3, Hnrnpk, Rps6-ps4, Nsd2, Cnot1, Huwe1, Gm10275,
Birc6, Rpn2, Rps4x, Hmgn2, Atp6-ps, Eif2s3x, Rpl9, Gm5641, Mki67, Nucleolin, Uba52, Atp5if1, Ankrd11, Gvin3, Clca3a1, Sod1, Cct5, Igtp, Ldha, Nrip1, Gatad2b, Prtn3, Actb, Rap1b, Pgam1,
Ywhah, Atp1a1, Apobec3, Ankrd28, Nomo1, Rps27a, Pkm, Smc4, Mtdh, Tubb5, Tmsb4x, Psma5, Tgfb1, Tkt, Smc1a, Zyx, Hnrnpa0, R3hdm4, Ep400, Rack1, Dek, Ago2, Cad, Dhx9, Ppp1ca,
Anp32e, Rps6ka3, Ly6c2, Tmbim6, Gdi2, Srrm2, Tfrc, Rpl4, Mtpn, Msn, Gapdh, Ddx21, Cd53, Canx, Tgtp2, Slc25a3, Sema4d, Mbnl1, Hnrnpab, Nap1l1, Rpl6, Rbbp7, Eef1b2, H2-Aa, Metap2,
Zfp207, Mcm7, Syncrip, Mgat5, Rrbp1, Eno1, Pcbp2, Actg1, Cbx3, Chd9, Rpl7a, Pdcd4, Esyt1, Il17ra, Fermt3, Usp24, Pds5a, Rsl1d1, Itgb1, Hspa5, Slc6a6, Rpl19, Serbp1, Cd44, Mdn1,
Serinc3, Ran, Rps3, Dock10, Ankrd17, Gnas, Asap1, Rpl14, Shmt2, Dazap2, Anapc5, Rpl7, Nras, Ubb, Galnt6, Arpc2, Rrm1, Uba52rt, Spcs3, Cnbp, Bltp3b, Prkca, Eef1g, E2f8, Zeb2,
Eif4g1, Gna13, Ddost, Lims1, Son, Nipbl, Akr1a1, Smarca5, Kars1, Gvin2, Rps3a1, Noct, Cct2, Mapkapk2, Dnmt1, Tcp1, Selp, Naca, Rps14, Usp7, Epb41, Gpx1, Arhgdib, Gtf2f1, Ppia,
H2-Q6, Nrdc, Hnrnpul1, Muc13, Slc38a1, Ppib, Rpl18a, H2-D1, Nono, Actn4, Rrp1, Usp9x, Cox5b, Rabgap1l, Ptbp1, Nucb1, Tpr, Tfdp1, Flna, Psmb9, Cbx5, Eprs1, Stmn1, Rab7, Itga6,
Cfl1, Atp5f1b, Gvin1, Plek, S100a9, Mfsd2b, Oaz1, Rcc2, Rpl3, Actr2, Setx, Etv6, Camp, Tgfbr3, Ddx46, Scaf11, Polr2a, Ly6e, Zfp106, Ctla2a, Smc3, Ubr4, Rps6, Rad21, Setd2,
Pdia3, Hspa4, Cbl, Hsp90b1, Vldlr, Clint1, Rad50, Stat1, Noc2l, Hdlbp, Serpinb1a, Ak2, Tpm3, Comt, Tuba4a, Top2a, H2ax, Eif4h, Mycbp2, Aars1, Caprin1, Ipo5

Down-regulated or lower (498):
Mtcl2, Rpl10-ps3, Aldh2, Ccnd2, Dennd2d, Camk2d, Creb5, Nfix, Fam120c, Ttc3, Dnaja1, Coq8a, Eif1, Gfi1b, Cracd, Tbxas1, Lhcgr, Tox, Atp2b4, Mamdc2, Egr1, Meis1, Myo1d, Sap130, Zmiz1,
Tspyl1, Tnks2, Adgrg1, Abcg3, Plag1, Il16, Plxna4, Atn1, Heg1, Bmyc, Anxa4, Fam120b, mt-Nd2, Pfdn5, Tmem176a, Gm10288, Hba-a2, mt-Co1, Nadk2, P4ha1, Sec24b, Trmt112-ps2, Arhgap5, Rpl31, Pygm,
Grb10, Selenom, Dctn4, Txnip, Sesn1, RP23-325D10, Mmachc, Ccnd1, Trappc9, Def8, Tmem167b, Zhx3, Smarca2, Lrrn4, Snhg11, Slc16a12, Vdr, mt-Atp6, Adam22, Glis2, Zc3hav1l, Alox15, Gprasp1, Zfp608, Rbl2,
Bex1, Rps29, Tmem176b, Mctp1, Kansl1l, Slc25a36, Eeig2, Alcam, Mllt3, Rps13, Rpl37a, Arhgef12, Hsd17b10, Cish, Fkbp1a, Myct1, Appl2, Prkd2, Mecom, Gm29216, Mospd3, Mark2, Prrc2a, Rps27, Cbx6,
Sqle, Dlg2, Prxl2a, Entpd5, Rpl39, Kit, Gm28438, Mxd4, Plxdc2, Hsph1, Trpc6, Ubqln2, Rpl38, Pdxk, Hacd4, Nwd1, Spata13, mt-Cytb, Eif4a2, Ubl7, Ptpn4, Ctsl, Rpl26, Rpl13, Zfp871,
Apoe, Slc16a9, Klf10, S100a10, Mmrn1, Cd81, Sorbs3, Arhgef3, Rpl28-ps1, Rplp2, Pglyrp2, Klf12, Fgf11, Synrg, Smpdl3a, Ftl1, Cyb5a, Phc1, Atp10d, Map3k11, Uba7, Gyg1, Myadm, Eng, Gm12896,
Foxo3, mt-Nd4l, Gtf2i, H2bc12, Rhobtb3, Psap, Tob1, Srcap, St3gal1, Dhcr24, Hbb-bs, Arnt, Rps28, Runx1t1, Invs, Gm10163, Zscan22, Sla2, Ptprcap, Cdk18, Zbtb7a, Ear1, Slc23a2, Efcab14, Rpl10a, Rpl10a-ps1,
Msi2, Dusp1, Retreg2, Clip3, Eya1, Maged2, Hsbp1, Calcoco1, Hlf, Vipr2, Zc3h12c, Gm4294, Lars2, Rpl10, Padi4, Cand2, Abca1, Adnp, AI661453, Aplp2, Scai, Fam110c, Nisch, Pak1, Gm15387,
Tbkbp1, Cdkn1c, Nfe2, Rpl22l1, Cyp26b1, Net1, Arhgef11, Gm28036, Pml, Zfp827, Slc16a2, Rnf13, Nbea, Arf4, Kank2, Robo4, Rpl37rt, Slc25a23, Pdrg1, Plp2, Acot11, Gng5, Ppdpf, Srgap3, Ebi3,
Arhgap17, Cdip1, Smpd1, Prkacb, Ryk, Sesn3, Fam222b, Gng11, Ddx17, Crkl, Igkv1-88, Rps16, Dnajb4, Kcnk5, Capns1, Rpl31-ps8, Hid1, mt-Co3, Cmtm4, Fam43a, B4galt5, Wee1, Epb41l4b, Rsrp1, Map4k2,
Dynlrb1, Tns1, Idi1, Itsn1, Myl10, Papolg, Procr, Exoc6b, Mfng, Bcorl1, Cyp2j6, Plcb4, Dhcr7, Rpl37, Adgre5, Il12rb2, Chordc1, Serpinf1, Ivns1abp, Rplp1, Rnf24, Tie1, Igf2r, Galm, Myl12b,
Rpl35a, AC149090, Ypel3, Rbp1, Hif3a, Hs1bp3, Eya2, Zfp395, Ern1, Slc2a1, Syde1, Ca2, Arhgap32, Amot, Ptpn14, Cavin1, Fosb, Rps27rt, Ldhb, Thra, Rpl28, Nrxn1, Fam168a, Ssbp3, Slc50a1,
Plagl2, Lonp2, Plcb2, mt-Co2, Mrfap1, Shisa5, Zfp467, Patj, Nfya, Lyz2, Cd93, Agap2, Lst1, Samd4b, Maml2, Notch1, Zfp521, Hmga1, Ppp1r13b, Uba6, Rassf2, Hivep3, Slc66a3, Krt18, Socs5,
Helz2, Klhl42, Nfat5, Aldh6a1, Pdzk1ip1, Pkd1, Fsd1l, Evi5, Tmbim1, Jun, Zfp275, Ubfd1, mt-Nd4, Pxn, Dap, Orai1, Zfp748, Stard4, Vps35l, Ak3, Cramp1, Zbtb14, Prex2, Pard6b, Ehmt2,
Zfp799, Gabarapl1, Gm2830, Csgalnact1, Cdk17, Mycn, Xk, Dpy19l3, Rpl36a-ps2, Fbxl3, Gypc, Ptpn21, Prdm16, Pcdh7, Nrk, Ndn, Irf6, mt-Nd6, Rbfox2, Camsap3, Lpp, Rpl30, Shank3, Tom1l2, Ccni,
Rps7, Chic1, Fgfr1, Spart, F11r, Hspa12b, Prkag2, Nedd4, Rab38, Gm10073, Rps23, Pcbd1, Cggbp1, Capn5, Scd1, Fgd5, Rnpepl1, St8sia4, Dnajb1, Rhof, Dag1, Gimap8, Alg2, D630039A03Rik, Mtrnr2l7,
Emcn, Mcl1, Scd2, Maged1, Hdac9, Smim24, Sdc2, Rpsa-ps10, Calcrl, Ulk1, Art4, Zfp532, Rin3, Retreg1, Mpl, Ak4, Slc48a1, Gcnt2, Plxna1, Tgm2, Ncor2, Il21r, Banp, Adi1, Ifi203,
Bgn, Nfia, Rps13-ps1, Tmem263, Pnkd, Foxo1, Rora, Cobll1, Ube2h, Ppp1r15a, Bcl9l, Gabarap, Fnbp1l, Lrrc8a, Mtss2, Arhgef5, Fhl1, Obsl1, Aldoc, GM15662, Insig1, Mrtfb, Lyl1, Crot, Atxn7l3b,
Gimap1, Cbfa2t3, Sash3, Rab43, Dynll1, Timp2, Dennd6a, Vps26c, Tmt1a, Cyp51, Klhl9, Zfp760, Fam53c, Spns2, Angpt1, Fmnl1, Nynrin, Ifi44, Ccng1, Cxxc5, Hmga2, Paip2, Pnrc1, Nfatc2, Pcmtd1,
Gucy1a1, Trp53i11, Rbm38, Nfic, Igkc, Ints8, Limd2, Selenop, Epb41l5, Tns2, mt-Nd5, Msmo1, Erg, Rab5b, Dab2ip, Marcks, Zfand3, Fnta, Psenen, Ccdc117, Ppp1r9a, Gm9843
